# ELN

Organism: Homo sapiens
Source: CM4AI KOLF21J CRISPRi Gene Perturbation Atlas, Harmonizome

Up-regulated genes (255):
RSPH1, TECRL, EPHA10, GATA5, BTBD19, CABLES1, ZBTB8A, INSM1, STAP1, SLC5A7, LARP1B, ZNF184, TMED3, TCP11L2, HSPB2, DHX37, RNASE9, CLEC4C, H2BC1, IFNE, MLN, TDRD15, UEVLD, SLC30A10, CFAP74,
RHEX, MID1IP1, FAM9B, ASGR2, BEST3, SH3TC2, DLK2, MYBPC3, VN1R1, MFRP, C20orf204, TMPRSS6, ZFHX4, TMEM86A, SPATC1L, THEM5, SCAMP5, PTGER1, TFAP2A, MAG, DBR1, MXRA5, LY6H, LCN10, KIAA0513,
APMAP, PRSS54, DIPK1A, WFDC13, TPD52L1, PAX5, CHRNA1, TP53INP2, WDR89, FRG2C, TYW1, ZNF30, SYNGR1, DIO1, CERS3, ANKRD30A, ATP1B1, MKRN3, CHIC1, ATG2B, SLC25A46, PRSS55, DACT2, CDH24, APLP2,
GJB5, ING3, ADGB, LTF, GJD4, CCDC27, PPP1CA, FAM240C, BCKDHB, TRIM50, AQP3, RHBDL1, ANO4, CFAP97D2, P2RX3, FNDC1, POPDC2, DNMBP, DCTN6, SCN2B, PHTF2, TEX13B, SPAG4, SLC35A2, UBL4B,
DUXB, ZNF804B, SLC25A45, C2CD4A, TENT5D, DNAJC12, SPATA22, MMP20, MARCHF2, CCDC197, SLX1A, MX1, ARHGAP4, AKR1B15, ITK, OR8D4, EDAR, GBP6, DEAF1, INTS14, ITGA8, AIRE, FAM50B, ARMC12, DNAJB13,
TFEC, SLC12A3, KISS1R, CAMKMT, TEX19, ATP7A, CHRNA10, CDCA8, NPY5R, CCDC154, ATP10A, SPINK14, ZBED6, VWA3B, SOCS2, CTSF, LRRC63, ANGPTL3, ATE1, PLVAP, ADGRF5, OR52N5, URB1, CAPS, CLCNKB,
FGFBP1, FAM120A, KDM4C, DIRAS2, C17orf107, HMG20B, CCDC159, CEACAM21, EXOC6B, FBXO17, SPACA5, MCHR2, DACT3, ERVW-1, ERICH3, GIP, GSTM5, UGT2B10, C7orf57, IL1B, CLDN19, KCNA6, SLC6A12, QRFP, SPG7,
SERPINB8, SLC5A8, TMEM31, RANBP3, PGAM4, TMPRSS13, MED11, DKK2, CDKN2A, NAA11, SYT5, ABCG8, SLC16A8, B3GNT8, NLRP6, KCNE1, RBMS3, SCNN1G, CCDC163, PRSS51, PCDHA3, EPX, POU3F2, ECM1, PLA2G4E,
CATSPERZ, ZNF492, MOSPD2, ASB12, INPP1, TBR1, EME2, RHOH, TBC1D28, CALHM3, SPATA45, CEBPE, PSCA, KCNJ2, RSPO3, ELF3, IL4I1, PRSS36, ZNF835, GUCY2D, CTF1, DNAJC5B, BTNL2, MAJIN, BMP5,
FOXA2, SLC28A1, THAP9, USP24, BTNL8, UBN2, NDUFB5, PPP1R15A, ANGPTL6, PSMG1, SLC25A27, RS1, ZNF99, ZC3H12D, SHD, ZNF43, CIBAR2, NUPR1, PF4V1, WNT3A, TBATA, HCLS1, ALLC, ROBO4, NRG2,
IL17F, KCNH1, IL1R2, APOBEC3H, C1QTNF9B
